Organism: Rattus norvegicus
Source: Enrichr library TG GATES 2020
Set type: genes differentially expressed in rat or human cells and tissues after a compound
Resource: https://toxico.nibiohn.go.jp/english/

Genes (211):
Ablim1, Acer2, Ackr4, Acsl5, Adh4, Adipor2, Aff4, Aif1, Akap9, Akr1b7, Akr1c8, Akr1d1, Akr7a3, Apoa4, Apol7a, Arhgef3, Arrdc3, Arrdc4, Ash1l, Asns, Atg10, Atp8a1, B3gnt2, B4galt5, Bche,
C1qb, C1qc, C2h4orf46, Ca3, Cavin3, Cd300c2, Cd5l, Cdc50b, Cdca3, Cemip, Cep152, Chd1l, Chmp4c, Chtf8, Cimap1b, Cisd2, Cmya5, Col14a1, Col3a1, Cotl1, Cped1, Crem, Cry1, Csad, Cxcl13,
Cyp17a1, Cyp2a1, Cyp2d4, Dcaf6, Ddx6, Dedd, Dnajb14, Dsc2, Egr1, Eml4, Ercc6l2, Ext1, Fabp2, Fam89a, Fbn1, Fgfr2, Fgl1, Fmo5, Foxh1, Gas6, Gcnt2, Ggact, Gjd3, Gnat3, Gne,
Gpatch8, Gpt, Gsdmd, Gulo, Hacl1, Hcst, Hectd1, Herc1, Hey1, Homer1, Hook3, Hycc2, Ikzf5, Il15, Il18bp, Il33, Il6st, Itga9, Itgb2, Jam2, Kank2, Kat6a, Klf10, Klf4, Klrd1,
Klrg1, Kng2, L3mbtl3, Ldhd, Lgals1, Lmo7, Lnx1, LOC100910424, LOC102555400, LOC257642, LOC684841, Lox, Lrp11, Mcm10, Metap1d, Mga, Mgll, Mia3, Msi2, Mup4l1, MUP8, Naprt, Ncoa4, Nim1k, Nlk,
Nox4, Nqo1, Nr0b2, Olfml1, Omd, Pabpc1l2a, Pcdh18, Pclaf, Pcolce, Pdxdc1, Plaat3, Plbd1, Pltp, Poteml2, Ppargc1b, Ppp2r1b, Prlr, Prmt2ip, Prr5, Prss32, Prune2, Prxl2b, Psmb10, Ptpn4, Qrich1,
R3hdm2, Ralgps2, Rb1, Rbp1, Rcan1, Rdx, RGD1559600, Ripk3, Ripk4, Ro60, Rtn4, Sall1, Scrn1, Sds, Sema3c, Serf1, Serpinh1, Setd5, Sez6, Simc1, Skil, Slc13a3, Slc22a8, Slc25a14, Slc39a10,
Ca1, Slc46a1, Slc4a4, Slc8a1, Slco1a6, Sqor, Srd5a1, St6galnac3, Stac3, Stat3, Sult2a6, TCPM1, Thbd, Thnsl1, Tm7sf2, Tm7sf3, Tmed5, Tmem144, Tmem176a, Tmem252, Tmt1b, Tnfrsf9, Tpr, Traf6, Trib1,
Trim24, Ubn1, Ugt2b34l1, Vav2, Wfdc21, Xiap, Xpnpep2, Zdhhc23, Zeb2, Zfhx4, Zfp644

Gene list: 7d APL
